Meloxicam-33 mg/kg in Corn Oil-Rat-Liver-0.25d
Rattus norvegicus, Enrichr library DrugMatrix

Set type: genes differentially expressed in rat or human cells and tissues after a compound
Resource: https://ntp.niehs.nih.gov/drugmatrix/

Up-regulated or higher (309):
Aadac, Acaa2, Acadl, Acadm, Acadvl, Acbd6, Acox2, Acp3, Acsl4, Acyp1, Ahcy, Aif1, Akr1d1, Alb, Amacr, Anapc11, Anpep, Apcs, Apoa2, Arf4, Arl6ip5, Asgr2, Atp1b1, Atp5f1c, Atp5mc1,
Atp6v0b, Atp6v1f, Avpr1a, Baat, Babam2, Bckdhb, Bet1, Bola1, Bsg, Btf3, Bzw1, C1qb, C1qc, C2, Cbr4, Cd302, Cdc50a, Cdh1, Cdo1, Cela1, Cfap20, Churc1, Cib1, Cisd1, Clpx,
Cltrn, Cmbl, Cmpk1, Cnppd1, Commd6, Comt, Copb2, Cox14, Cox7a2l, Cox7b, Crb3, Csde1, Csrp1, Cstb, Cul3, Cxcl1, Cyp1a2, Cyp2a2, Cyp2c22, Cyp2c6, Cyp4f6, Dcxr, Degs1, Dnaja2, Dpyd,
Dpys, Eci3, Eef1b2, Eif2s1, Eif2s2, Eif4a1, Eif4e, Enpp2, Erap1, Erlin1, Fabp2, Fabp7, Farsb, Fcna, Fetub, Fmo5, Fth1, G0s2, G3bp2, Gabarap, Gadd45gip1, Gamt, Gc, Gchfr, Gdf15,
Gdi2, Gjb1, Gk, Glod5, Glul, Glyatl2, Gne, Gnmt, Gnpnat1, Gpx3, Grpel1, Hacd2, Hadhb, Havcr1, Hdip1, Hexa, Hikeshi, Hmgb1, Hp, Hsd3b7, Hspa5, Hspa8, Hspe1, Htra1, Iah1,
Icam1, Id3, Ipo7, Isca1, Isca2, Itih4, Itpa, Jagn1, Lage3, Lamp1, Lamtor2, LOC120101643, Lrp1, Lrrc42, Lsr, Ltap1, Mag, Manf, Map2k5, Marchf6, Mat2b, Mbl1, Mcee, Mcrip2, Mdh2,
Med21, Mgat3, Mgst1, Mrpl28, Mrpl32, Mrpl53, Mrpl9, Mrps35, Mrps7, Msrb1, Mterf4, Mtss1, Naxd, Ndufb11, Ndufb8, Ndufv2, Ninj1, Nit2, Nlgn2, Nob1, Npc2, Nptxr, Nr1i2, Nubp1, Oas1k,
Osgin1, Pbld1, Pccb, Pdcd6ip, Pecr, Pef1, Pemt, Pex39, Pfdn1, Pfdn5, Pfkfb1, Pigu, Pitpnb, Pkp2, Plekhb1, Pnpt1, Pc, Pop5, Popdc2, Ppa1, Ppp1ca, Ppp1cb, Prdx4, Prelid1, Proc,
Prodh1, Prodh2, Psma2, Psma6, Psmb10, Psmb4, Psmb7, Psmc2, Psmd6, Psme4, Rab11a, Rab29, Rack1, Ran, Rarres2, Rbis, Rbks, Rbp1, Rdh11, Retsat, RGD1561181, RGD1563521, Rnh1, Rpl10, Rpl12,
Rpl23, Rpl32, Rpl35a, Rpl39, Rpl6, Rpp14, Rps10, Rps15, Rps17, Rps19, Rps20, Rps6, Rpsa, RT1-DMb, Sar1b, Sc5d, Sdf2l1, Selenof, Selenoh, Selenow, Serpina10, Serpina3c, Serpina3m, Serpina3n, Serpind1,
Sertad1, Slc22a1, Slc25a30, Slc38a3, Slc6a13, Smim14, Snrnp25, Sparcl1, Srd5a1, Stap2, Stat3, Stmp1, Suclg1, Sult1e1, Sult2a1, Swi5, Tagln2, Tars1, Tbca, Tfam, Tgoln2, Timm10, Timm8a1, Tmed7, Tmem126a,
Tmem14c, Tmem223, Tmem256, Tmem53, Tnfrsf1a, Tns1, Tp53i13, Tpd52l2, Tpsb2, Trappc6a, Ttc1, Tuba1b, Txn1, Txndc12, Txndc15, Tyrobp, Uba2, Ube2l6, Ubl3, Ubl4a, Uqcc2, Uqcrh, Use1, Usp18, Vdac2,
Vkorc1, Vps25, Vps29, Washc3, Wdr12, Yipf1, Yrdc, Zeb1, Zfp36l2

Down-regulated or lower (291):
Cycs, Cyp2c11, Tmpo, Mvd, Ceacam1, Ccdc47, Fzd5, Apoc1, Slc38a2, Rnf10, Hacl1, Papss2, Tmed2, Plpp3, Ethe1, Sdc2, Col18a1, Spcs3, Prdx1, Eif5, Kcna2, Kat2b, Hsd17b2, Fbp1, Etfb,
Nudt4, Cops6, Katnbl1, Qprt, Ak3, Apoa1, Sdhb, Slc22a18, Pxmp2, Tob2, Slc37a4, Adamts1, Rps8, Cpb2, Dgat2, Vmp1, Psmc1, Adipor2, Fbxw5, Sparc, LOC679725, Nr1h4, Esd, Pgap6, Otc,
Mst1, Ftcd, Stmn1, Wsb2, Msmo1, Fabp1, Pdia4, Haao, Ctsh, Ppp1r3c, Cebpa, Acss2, Cyb5a, Dusp2, Ndel1, Cyp7a1, Tsku, Sigmar1, Gstm1, RGD1565889, Phb2, Atp5mc3, Ces1e, Etf1, Cxcl12,
Cldn3, Bkgd, C8b, Snrpel1, Abcb11, Acp2, Itih3, Mrfap1, Gucy1b2, Ppcs, Anapc5, C9, HSD3B, Stradb, Dmgdh, Perp, Adh4, Smco4, Smpd1, Hrg, Sult1a1, Nipsnap3a, Enpp3, Xpo7, Herpud1,
SULT1C1, Hmgn1, C3, Stard10, Pdia3, Adi1, Mif, Tsc22d3, Coa5, Mtarc2, Cyp8b1, Cd74, Slc25a25, C13h1orf115, Chpt1, Dus1l, Adtrp, Gbe1, Plg, Mtarc1, Azgp1, Adh1c, Rps3a, Xirp1, Shmt2,
Lcat, Hao2, Cops9, Mpc1, Ghdc, C1qbp, Gck, Kctd6, Klf15, Atp5f1a, Vdac3, Araf, Akr7a3, Lman1, Cd14, Tmbim6, Creg1, Clcn1, CES5, Atp5mc2, Kmt2b, Gstt3, Pon1, Cideb, C1s,
Tat, Pah, Pgam1, Fbxo9, Vps51, Slc25a3, Insig2, Oaf, Alas1, Ndufa3, Pkdcc, Ephx2, Kynu, Lhfpl3, Hhex, Canx, Gclm, Gars1, Srsf5, Xylb, Uqcrc2, Anp32a, Vtn, Psmd2, Tst,
Cyp3a23-3a1, Rai14, Tsc22d1, Pyroxd2, Tcea3, Hmgcr, Cyp2f4, G6pc1, Stac3, C4bpb, Depp1, Maob, Pigr, Ifrd1, Sod1, Ehhadh, Ang, Idi1, Cltc, Tubb4b, Rnase4, Scp2, Nsdhl, Myd88, Acsl1,
Cyp2e1, Pgrmc1, Hnrnpm, Decr1, Nrep, Furin, Ppp4r3a, Rbm25l1, Csad, Fads1, Stbd1, Acox1, Clu, Rnls, Ndufa5, P4hb, Aldh3a2, Ugt2b15, Apoe, Smad5, Ugp2, Slc27a2, Prph, Sumo3, Slc5a7,
Tmem150a, Slc38a4, Wfdc2, Rida, Nit1, Sec11c, Ei24, Tfrc, Cp, Tram1, Mfsd2a, Asic3, Fasn, Ctdsp1, Ptgr1, Mxd4, Mrps5, Ephx1, Acly, Upb1, Ccs, Rrp7a, Cyp3a18, Echs1, Dhtkd1,
Wbp1l, Tpt1, Slpi, Os9, Tmed9, Spon2, Tollip, Ca3, Fh, Zfp354a, Lgals8, Acat1, Hmgcs1, Pex13, Arhgef19, Rps11, Sars1, Adora3, Psma4, Reep6, Kmo, Myh9, Ppm1b, Sert1, Ndufa10l1,
Hadh, Pabir1, RGD1564906, Abcc6, Pmvk, Dhrs3, Pck1, Cth, Rbm8a, Nnt, Tacr1, Cavin3, Crym, Kank1, Pnrc1, Pklr
